Organism: Homo sapiens
Source: Enrichr library LINCS L1000 Chem Pert
Set type: genes differentially expressed after treatment with a drug or compound
Resource: https://clue.io/

Up-regulated or higher (80):
- CLCN7 (Cl-/H+ antiporter 7)
- APIP (APAF1 interacting protein)
- BCKDK (branched chain keto acid dehydrogenase kinase)
- COL4A3 (collagen type IV alpha 3 chain)
- GRN (granulin precursor)
- EIF3M (eukaryotic translation initiation factor 3 subunit M)
- EDDM3B (epididymal protein 3B)
- ID3 (inhibitor of DNA binding 3)
- IFT122 (intraflagellar transport 122)
- ALDH4A1 (aldehyde dehydrogenase 4 family member A1)
- BIRC2 (baculoviral IAP repeat containing 2)
- FGFR3 (fibroblast growth factor receptor 3)
- PDGFRA (platelet derived growth factor receptor alpha)
- MOCS2 (molybdenum cofactor synthesis 2)
- HNRNPA3 (heterogeneous nuclear ribonucleoprotein A3)
- SESN1 (sestrin 1)
- ARHGAP22 (Rho GTPase activating protein 22)
- NKAPD1 (NKAP domain containing 1)
- CDKN2D (cyclin dependent kinase inhibitor 2D)
- FAIM (Fas apoptotic inhibitory molecule)
- SEC63 (SEC63 protein translocation regulator)
- B9D2 (B9 domain containing 2)
- CDC42EP1 (CDC42 effector protein 1)
- HGD (homogentisate 1,2-dioxygenase)
- ACVR1 (activin A receptor type 1)
- NPHP4 (nephrocystin 4)
- ITGBL1 (integrin subunit beta like 1)
- ATP1A1 (ATPase Na+/K+ transporting subunit alpha 1)
- GADD45B (growth arrest and DNA damage inducible beta)
- ITGB3BP (integrin subunit beta 3 binding protein)
- CLN8 (CLN8 transmembrane ER and ERGIC protein)
- KIR2DS5 (killer cell immunoglobulin like receptor, two Ig domains and short cytoplasmic tail 5)
- PPARG (peroxisome proliferator activated receptor gamma)
- PLS1 (plastin 1)
- KLHL21 (kelch like family member 21)
- PAX4 (paired box 4)
- REX1BD (required for excision 1-B domain containing)
- ANGPT2 (angiopoietin 2)
- PLCE1 (phospholipase C epsilon 1)
- ADH5 (alcohol dehydrogenase 5 (class III), chi polypeptide)
- CLTA (clathrin light chain A)
- PPFIBP2 (PPFIB scaffold protein 2)
- AKT1 (AKT serine/threonine kinase 1)
- CDC14B (cell division cycle 14B)
- CD300A (CD300a molecule)
- LUM (lumican)
- ERAL1 (Era like 12S mitochondrial rRNA chaperone 1)
- C11orf71 (chromosome 11 open reading frame 71)
- CEP76 (centrosomal protein 76)
- APOE (apolipoprotein E)
- GHR (growth hormone receptor)
- PTN (pleiotrophin)
- APMAP (adipocyte plasma membrane associated protein)
- ARHGAP19 (Rho GTPase activating protein 19)
- RAP1GAP (RAP1 GTPase activating protein)
- HDGFL3 (HDGF like 3)
- H2BC8 (H2B clustered histone 8)
- BRAP (BRCA1 associated protein)
- SLC5A6 (solute carrier family 5 member 6)
- IER3IP1 (immediate early response 3 interacting protein 1)
- KCNJ3 (potassium inwardly rectifying channel subfamily J member 3)
- GUF1 (GTP binding elongation factor GUF1)
- ABCA4 (ATP binding cassette subfamily A member 4)
- CASP10 (caspase 10)
- CPD (carboxypeptidase D)
- TCP11L1 (t-complex 11 like 1)
- COLGALT2 (collagen beta(1-O)galactosyltransferase 2)
- GTF2H3 (general transcription factor IIH subunit 3)
- DRD1 (dopamine receptor D1)
- TANK (TRAF family member associated NFKB activator)
- DDB2 (damage specific DNA binding protein 2)
- FLJ42627 (uncharacterized LOC645644)
- TMEM230 (transmembrane protein 230)
- ATP11B (ATPase phospholipid transporting 11B (putative))
- AP3D1 (adaptor related protein complex 3 subunit delta 1)
- TLCD3A (TLC domain containing 3A)
- RHOV (ras homolog family member V)
- APC2 (APC regulator of Wnt signaling pathway 2)
- ENPP1 (ectonucleotide pyrophosphatase/phosphodiesterase 1)
- JUN (Jun proto-oncogene, AP-1 transcription factor subunit)

Down-regulated or lower (26):
ACKR4, ALOX5, ANK1, ARTN, ASCL1, ATP2B2, B3GNT3, CHIC2, DAXX, EGFR, EID1, EMX1, ERG, GFI1B, GNG5, KCTD14, KERA, L1CAM, MAN2B1, MYL9, OXCT1, PIN1P1, RAB27A, SHTN1, SRCAP,
ZSCAN2

Gene set: CPC014 HEPG2 6H-BRD-K70161581-10.0
